Mardepodect
Homo sapiens, Harmonizome dataset DeepCoverMOA Drug Mechanisms of Action

Link: https://pubchem.ncbi.nlm.nih.gov/compound/11581936
Set type: drug perturbation
Association: gene-small molecule associations by differential expression of gene following small molecule perturbation
Measurement: protein expression by mass spectrometry

High expression (99):
HMGCR APOB FDFT1 SQLE HMGCS1 INPP5J NCKAP5L ABHD2 MSMO1 PAH CYP51A1 PIP SCD NDFIP1 FGFBP1 IDI1 CYP24A1 TTLL4 HSD17B7 AZGP1 DUSP4 MVK NRP1 DHCR7 NDFIP2
ZYG11B LPIN1 RNF145 KLK7 LDLR PRELID3B PLEKHH2 SEMA3B UPP1 PLPP3 FGFR4 FADS1 DENND4A MRPS18C APOE ZFP36L1 YIF1B PLIN2 GPRC5A PAQR7 GDF15 SARAF PLAUR EXD2 SREBF2
NCOA4 TNFRSF6B ACAT2 FKBP4 ITM2C SERPINE1 FDPS NBR1 MCL1 FOSL1 EXTL2 TRIB3 CCNYL1 MARCHF7 POLR1D MYNN MLPH COL5A1 KCNN4 EGR1 ACSS2 CREB3L2 RIC1 CD55 TINAGL1
ZC3H12C ERG28 PEX1 AREG SCNN1A MVD DHCR24 KLF4 TNS4 ELOVL6 AKAP12 CHPF ZBTB3 DNAJB9 ARRDC1 PLPP2 SERPINC1 MIDN ALAS1 STON2 SEMA3F NPC1 NEU1 SUPT3H

Low expression (100):
- GBA1 (glucosylceramidase beta 1)
- SNED1 (sushi, nidogen and EGF like domains 1)
- KMT2B (lysine methyltransferase 2B)
- RHBDD1 (rhomboid domain containing 1)
- ZNF282 (zinc finger protein 282)
- DNM1L (dynamin 1L)
- BNIP2 (BCL2 interacting protein 2)
- ZNF827 (zinc finger protein 827)
- INPP5E (inositol polyphosphate-5-phosphatase E)
- CMC4 (C-X9-C motif containing 4)
- RAB24 (RAB24, member RAS oncogene family)
- TBC1D9 (TBC1 domain family member 9)
- DEPDC1 (DEP domain containing 1)
- PIGO (phosphatidylinositol glycan anchor biosynthesis class O)
- OGDHL (oxoglutarate dehydrogenase L)
- GPATCH11 (G-patch domain containing 11)
- NDOR1 (NADPH dependent diflavin oxidoreductase 1)
- TMEM38B (transmembrane protein 38B)
- STMN2 (stathmin 2)
- STMN1 (stathmin 1)
- BHLHA15 (basic helix-loop-helix family member a15)
- PDE4B (phosphodiesterase 4B)
- NFYB (nuclear transcription factor Y subunit beta)
- TMOD2 (tropomodulin 2)
- DOLPP1 (dolichyldiphosphatase 1)
- TRIM29 (tripartite motif containing 29)
- RAB3IL1 (RAB3A interacting protein like 1)
- TSR2 (TSR2 ribosome maturation factor)
- PLXNA3 (plexin A3)
- ABCD4 (ATP binding cassette subfamily D member 4)
- PTMS (parathymosin)
- CFAP36 (cilia and flagella associated protein 36)
- GAS2L1 (growth arrest specific 2 like 1)
- TOB1 (transducer of ERBB2, 1)
- PLXND1 (plexin D1)
- SPNS1 (SPNS lysolipid transporter 1, lysophospholipid)
- JPT1 (Jupiter microtubule associated homolog 1)
- JDP2 (Jun dimerization protein 2)
- CYBRD1 (cytochrome b reductase 1)
- S100A5 (S100 calcium binding protein A5)
- KHK (ketohexokinase)
- PARP12 (poly(ADP-ribose) polymerase family member 12)
- HPSE (heparanase)
- TNNC2 (troponin C2, fast skeletal type)
- HYPK (huntingtin interacting protein K)
- SKP1 (S-phase kinase associated protein 1)
- BCL2L12 (BCL2 like 12)
- ALG3 (ALG3 alpha-1,3- mannosyltransferase)
- TPM1 (tropomyosin 1)
- SF3B4 (splicing factor 3b subunit 4)
- USP27X (ubiquitin specific peptidase 27 X-linked)
- ZDHHC2 (zDHHC palmitoyltransferase 2)
- CDC42 (cell division cycle 42)
- SIGIRR (single Ig and TIR domain containing)
- SPRED2 (sprouty related EVH1 domain containing 2)
- SORT1 (sortilin 1)
- ZNF700 (zinc finger protein 700)
- METTL17 (methyltransferase like 17)
- CKS2 (CDC28 protein kinase regulatory subunit 2)
- PPP1R2 (protein phosphatase 1 regulatory inhibitor subunit 2)
- CCDC88A (coiled-coil and HOOK domain protein 88A)
- MATR3 (matrin 3)
- NUDT6 (nudix hydrolase 6)
- RND3 (Rho family GTPase 3)
- SNTB1 (syntrophin beta 1)
- SLC44A2 (solute carrier family 44 member 2 (CTL2 blood group))
- LGALS1 (galectin 1)
- NDRG2 (NDRG family member 2)
- CLCN2 (chloride voltage-gated channel 2)
- ZNF264 (zinc finger protein 264)
- POTEE (POTE ankyrin domain family member E)
- ALYREF (Aly/REF export factor)
- HNRNPU (heterogeneous nuclear ribonucleoprotein U)
- TSPAN4 (tetraspanin 4)
- PRR14 (proline rich 14)
- TPM3 (tropomyosin 3)
- DTD2 (D-aminoacyl-tRNA deacylase 2)
- HMCES (5-hydroxymethylcytosine binding, ES cell specific)
- TUBAL3 (tubulin alpha like 3)
- PPL (periplakin)
- ZNF692 (zinc finger protein 692)
- PAIP2 (poly(A) binding protein interacting protein 2)
- GALNT5 (polypeptide N-acetylgalactosaminyltransferase 5)
- BCAM (basal cell adhesion molecule (Lutheran blood group))
- YAP1 (Yes1 associated transcriptional regulator)
- CHCHD4 (coiled-coil-helix-coiled-coil-helix domain containing 4)
- TNS2 (tensin 2)
- ATP5PF (ATP synthase peripheral stalk subunit F6)
- UNC93B1 (unc-93B1 regulator of TLR signaling)
- FGA (fibrinogen alpha chain)
- SCARA3 (scavenger receptor class A member 3)
- NARF (nuclear prelamin A recognition factor)
- CCS (copper chaperone for superoxide dismutase)
- ABCB4 (ATP binding cassette subfamily B member 4)
- ENSA (endosulfine alpha)
- AGAP3 (ArfGAP with GTPase domain, ankyrin repeat and PH domain 3)
- CNTNAP3 (contactin associated protein family member 3)
- CLU (clusterin)
- CRTC2 (CREB regulated transcription coactivator 2)
- BMP4 (bone morphogenetic protein 4)
